Organism: Homo sapiens
Source: Enrichr library LINCS L1000 Chem Pert
Set type: genes differentially expressed after treatment with a drug or compound
Resource: https://clue.io/

Up-regulated or higher (81):
SNHG32, CYP4B1, ERBB2, H2AC25, CYP1B1, FAP, INHBA, CLDN10, SFTPB, MSLN, DRAM1, CTSE, LCN2, BTG1, ISG15, ITGB4, SPATA20, IRS2, SH3YL1, MFAP5, TUBA1A, CD55, DUSP6, PPP1R3C, TESC,
YBX3, GREM1, CRISP3, RAP1GAP, TCF7L2, GULP1, TACSTD2, WDTC1, DAB2, PDGFA, TIMP3, CA12, CLDN18, ITGBL1, ACBD3, IRF9, IDS, GATA2, PDGFC, SDC4, TPD52L1, ATP9A, TCN1, CCN2, FOXO4,
COL11A1, MVP, PLEKHA5, CTSA, DUSP4, VEGFA, GRN, DNM1, SULT1C2, ZMYND8, NT5E, RNF128, HOXA5, DYNLRB1, VAT1, IGBP1, CEMIP2, LIMCH1, STK38L, GALE, BGN, ORAI3, SERPINB1, CITED2, DEFB1,
IFI6, CD1A, SOX9, NR4A2, LYZ, FOS

Down-regulated or lower (62):
ADM, AUTS2, BIRC5, BOP1, CCNA2, CDC20, CDC42, CDK1, CEBPG, CHEK2, CKS1B, CKS2, COL4A6, CPE, CSRP2, DDX39A, FABP5, FEN1, FGFBP1, GABPB1, GGH, GINS2, GPM6B, GRWD1, HIGD1A,
HMBS, HSPA14, IGHM, KCTD12, KPNA2, LEFTY2, LTF, MCM4, MCM5, MRPL19, MYBPC1, MYCBP, NES, NPY1R, ODC1, OIP5, PAICS, PDLIM1, PLK1, POLE2, PSRC1, PUF60, RBP1, RFC3, SEPHS1,
SLC2A5, SLC7A5, SLN, TMPO, TNC, TRIP13, TUBB2A, TUBG1, UCHL3, VRK1, YKT6, ZWINT

Gene set: LJP007 HT29 24H-INK-128-3.33
